NYAP1
Homo sapiens, CM4AI KOLF21J CRISPRi Gene Perturbation Atlas, Harmonizome

Up-regulated genes (281):
A1CF, ABHD10, ACVR1B, ADAM23, ADAMTSL4, AGXT2, AICDA, ALS2CL, AMER3, ANKK1, APOL3, ARHGDIG, ARHGEF38, ARMC12, ARMCX6, ASCL3, ASIC4, ATP6V1E1, BARX1, BCL2L1, BEST2, BOP1, BRINP3, BTLA, C1orf105,
C1orf74, C2orf78, C4orf17, C5AR2, C8orf48, C8orf74, C9orf43, CBY1, CBY2, CCDC13, CCL15, CD177, CD33, CD48, CDK5R2, CFAP299, CFAP47, CFAP65, CHI3L2, CHRNE, CIDEA, CLDN22, CLEC20A, CNOT12, CNTNAP4,
CORIN, COX6A2, CRHBP, CSNK1G2, CSTA, CTSS, CYP1A1, DCAF12L2, DENND6B, DHX9, DIAPH3, DIRAS2, DNAAF1, DNMT3L, DPRX, DSG3, DST, EBF3, EDAR, EDN3, EIF2A, ENOX1, EXOC3L1, EXTL1, F5,
FAM135B, FAM163A, FAM177B, FAM90A20, FBLN7, FBXO15, FGF17, FGFBP2, FOLR2, FOXA2, FOXD4L5, FYB1, GABRA4, GALNT15, GAPDHS, GBA3, GDPGP1, GET4, GLOD5, GNAT2, GOLGA8K, GPR150, GPRASP3, GYS1, H1-2,
H2BC1, H4C12, HHEX, HLA-DMB, HMGB4, HOMER2, HRH4, HTR3C, HTR6, IFNE, INSRR, ISM2, ITGAD, ITGAL, ITGAM, KCNA7, KCTD12, KIAA1755, KISS1, KLHL33, KRT86, LAIR1, LGALS14, LINGO3, LKAAEAR1,
LOC102724877, LOX, LYVE1, MAMLD1, MAP3K19, MCM9, MGAM2, MIOX, MKRN2, MLC1, MPP4, MRLN, MRPL57, MRPS34, MSLN, MST1R, MTMR9, MYLK2, MYOM3, MZB1, NECTIN4, NFIX, NHLRC4, NHS, NIBAN3,
NOX3, NPIPB8, NPIPB9, NR1D1, NRN1, NUTM2D, NXPE1, NYX, OR10A2, OR14J1, OR52A1, OSGIN1, OTP, PACRG, PANO1, PAPSS2, PARD6A, PARP15, PARVG, PCDHGA1, PCDHGA3, PCP4L1, PDC, PDCD1LG2, PFN4,
PGAM4, PLA2G4D, PLN, PLSCR2, PMP2, PNMA8C, POF1B, POU4F1, PRB3, PRDM7, PRKAR1A, PRR18, PRR4, PSAPL1, PTGS1, PTH1R, PTPRN, PUS1, RAB11A, RAB3IL1, RAB3IP, RASGRP3, RBBP8NL, RBFOX2, REN,
RGPD3, RGR, RHBDF1, RNF113B, RNF168, RPL22, RPS25, SCN10A, SCNN1D, SDR42E1, SERPINB4, SFRP5, SH2D6, SH3BGR, SHCBP1L, SHISAL2A, SIRT2, SLC10A5, SLC1A2, SLC22A13, SLC22A8, SLC46A3, SLC5A8, SMIM31, SMIM38,
SMIM41, SNAP91, SPACA9, SPINK8, SPMAP1, SPO11, SPOCK2, SPSB2, SRD5A2, ST6GALNAC2, STMN1, STX16, STXBP2, SUMO4, SWSAP1, SYCE3, SYN3, TAF9B, TAT, TBC1D3L, TCHH, TEX29, TFEC, TH, TMCO2,
TMEM121B, TMEM190, TMEM88, TMPRSS11F, TMPRSS7, TNC, TRMT61A, TTC39B, TTLL8, UBB, UBE2L5, ULK4, UPK1A, USP2, VCX3B, VEGFD, VIPAS39, VWA7, WDR55, WDR64, WFDC11, WNT9A, XPNPEP1, ZFP57, ZNF285,
ZNF467, ZNF534, ZNF593OS, ZNF75A, ZNF778, ZNF843
